Organism: Homo sapiens
Source: Enrichr library LINCS L1000 Chem Pert
Set type: genes differentially expressed after treatment with a drug or compound
Resource: https://clue.io/

Up-regulated or higher (117):
AAK1, AASS, ABR, ADCYAP1, AGL, AK2, AKAP8L, AMIGO2, AMZ2, ANK2, ANKRD12, AOX1, APEH, APOA1, APOB, ARHGAP33, ARHGDIA, ATN1, ATP6V0A2, B3GALT1, BCL7B, BICD2, BMP3, BRD3OS, BTN3A3,
CAPN10, CAPRIN1, CASKIN2, CCDC15, CCDC92, CCNA2, CCNB2, CCND2, CCR3, CD81, CDHR1, CEP104, CFH, CGGBP1, CHD5, CLCNKB, CLEC16A, CLIP1, CLN3, CRB1, CTTN, DAXX, DENND1C, DHRS12, DHRS2,
DICER1, DNTTIP2, DPM2, DTL, EIF4B, ENTREP3, EP300, EPHA3, ERAP1, ERG, ERGIC3, ERLIN1, ETV2, FKBP1A, GABRA6, GAPDH, GNAI2, GOLGA2, GRIK1, GYS1, HADHA, HBB, HIGD1B, HLF, HLTF,
HNF4G, HOXA2, HSP90B1, HSPH1, ICMT, IDUA, IGHM, IL17RC, INHBE, JPT2, KAT7, KIDINS220, KPNB1, LARP1, LDLRAP1, MELK, MTCL1, NMT1, NPRL3, NR1H2, NRF1, NTRK2, ODAD2, PHGDH, PKP3,
PMVK, PSMF1, PTK2B, RABL6, SMC1A, SNHG20, SOS2, SOX4, SPACA9, SPAG4, STX1A, SYNGR3, TAPBPL, TBC1D1, TMEM258, ZNF586, ZNF783

Down-regulated or lower (43):
CAMK2A, RBMS1, ACAT1, ASS1, C6orf62, HLA-DRA, CTNNA1, GABRE, SMNDC1, ASPH, VARS1, FKBP8, COASY, COBLL1, CCPG1, ARL6IP4, CTNND1, NALF2, ALOX12, MRPL19, CALML5, GUCY1A2, ETV6, KCNAB1, CORIN,
NRAS, EED, KLK13, XBP1, ARF1, DCK, VCAN, ETFB, FAM149B1, LPGAT1, CDC14B, TNIP1, TRIM23, PTK2, CCDC85C, GAD1, EGR1, ANO10

Set: CPC006 PL21 6H-7b-cis-10.0
